Organism: Homo sapiens
Source: Harmonizome dataset Tahoe Therapeutics Tahoe 100M Perturbation Atlas
Set type: drug perturbation
Association: gene-drug perturbation associations by differential expression of gene following drug perturbation
Measurement: gene expression by RNA-seq

Increased expression (100):
- VIM (vimentin)
- MT2A (metallothionein 2A)
- FTL (ferritin light chain)
- HLA-B (major histocompatibility complex, class I, B)
- GAPDH (glyceraldehyde-3-phosphate dehydrogenase)
- EIF1 (eukaryotic translation initiation factor 1)
- LDHA (lactate dehydrogenase A)
- HDAC9 (histone deacetylase 9)
- RPS6 (ribosomal protein S6)
- BICC1 (BicC family RNA binding protein 1)
- EEF2 (eukaryotic translation elongation factor 2)
- HLA-A (major histocompatibility complex, class I, A)
- B2M (beta-2-microglobulin)
- KYNU (kynureninase)
- RPS23 (ribosomal protein S23)
- SQSTM1 (sequestosome 1)
- RPS8 (ribosomal protein S8)
- SOD2 (superoxide dismutase 2)
- HSP90B1 (heat shock protein 90 beta family member 1)
- RPS13 (ribosomal protein S13)
- MAGI2 (membrane associated guanylate kinase, WW and PDZ domain containing 2)
- FBXO32 (F-box protein 32)
- IFIT2 (interferon induced protein with tetratricopeptide repeats 2)
- SLC38A2 (solute carrier family 38 member 2)
- RPL19 (ribosomal protein L19)
- IFIT3 (interferon induced protein with tetratricopeptide repeats 3)
- RPL9 (ribosomal protein L9)
- RND3 (Rho family GTPase 3)
- RPL31 (ribosomal protein L31)
- RPL37A (ribosomal protein L37a)
- ENO1 (enolase 1)
- IFITM3 (interferon induced transmembrane protein 3)
- RPL11 (ribosomal protein L11)
- RPS10 (ribosomal protein S10)
- RPL5 (ribosomal protein L5)
- RPL7A (ribosomal protein L7a)
- GDF15 (growth differentiation factor 15)
- PGK1 (phosphoglycerate kinase 1)
- ACTG1 (actin gamma 1)
- RPLP2 (ribosomal protein lateral stalk subunit P2)
- KLHL24 (kelch like family member 24)
- ENO2 (enolase 2)
- HLA-E (major histocompatibility complex, class I, E)
- GBE1 (1,4-alpha-glucan branching enzyme 1)
- RPS29 (ribosomal protein S29)
- TPT1 (tumor protein, translationally-controlled 1)
- RPL37 (ribosomal protein L37)
- LOC102724023 (glutamine amidotransferase class 1 domain containing 3B)
- PHLDA1 (pleckstrin homology like domain family A member 1)
- CTSB (cathepsin B)
- RPL23 (ribosomal protein L23)
- PTPRK (protein tyrosine phosphatase receptor type K)
- RPS25 (ribosomal protein S25)
- RPL7 (ribosomal protein L7)
- NAP1L1 (nucleosome assembly protein 1 like 1)
- NDRG1 (N-myc downstream regulated 1)
- RPS19 (ribosomal protein S19)
- RPLP0 (ribosomal protein lateral stalk subunit P0)
- SIPA1L1 (signal induced proliferation associated 1 like 1)
- IER3 (immediate early response 3)
- ADM (adrenomedullin)
- RPS3 (ribosomal protein S3)
- OSBPL8 (oxysterol binding protein like 8)
- RPL35A (ribosomal protein L35a)
- BTG1 (BTG anti-proliferation factor 1)
- RACK1 (receptor for activated C kinase 1)
- SVIL (supervillin)
- ISG15 (ISG15 ubiquitin like modifier)
- RBCK1 (RANBP2-type and C3HC4-type zinc finger containing 1)
- RNF213 (ring finger protein 213)
- PHF3 (PHD finger protein 3)
- CD44 (CD44 molecule (IN blood group))
- RPS20 (ribosomal protein S20)
- PKM (pyruvate kinase M1/2)
- FOXP1 (forkhead box P1)
- EEF1G (eukaryotic translation elongation factor 1 gamma)
- ZBTB38 (zinc finger and BTB domain containing 38)
- SP100 (SP100 nuclear body protein)
- RPS16 (ribosomal protein S16)
- FBXL7 (F-box and leucine rich repeat protein 7)
- RPL36A (ribosomal protein L36a)
- RPS12 (ribosomal protein S12)
- RPL13A (ribosomal protein L13a)
- RPL28 (ribosomal protein L28)
- NEDD4L (NEDD4 like E3 ubiquitin protein ligase)
- SLC25A5 (solute carrier family 25 member 5)
- EIF2AK2 (eukaryotic translation initiation factor 2 alpha kinase 2)
- ATP2B1 (ATPase plasma membrane Ca2+ transporting 1)
- RPS14 (ribosomal protein S14)
- RPL10A (ribosomal protein L10a)
- TMSB10 (thymosin beta 10)
- RPL36 (ribosomal protein L36)
- RPS27A (ribosomal protein S27a)
- ANKRD1 (ankyrin repeat domain 1)
- DSTN (destrin, actin depolymerizing factor)
- PHIP (PHIP subunit of CUL4-Ring ligase complex)
- RPL8 (ribosomal protein L8)
- ANKRD12 (ankyrin repeat domain 12)
- MT1X (metallothionein 1X)
- RPL32 (ribosomal protein L32)

Decreased expression (100):
- FN1 (fibronectin 1)
- FRMD4A (FERM domain containing 4A)
- IQCJ-SCHIP1 (IQCJ-SCHIP1 readthrough)
- PDE10A (phosphodiesterase 10A)
- IGFBP3 (insulin like growth factor binding protein 3)
- VCL (vinculin)
- COL6A3 (collagen type VI alpha 3 chain)
- GLIS3 (GLIS family zinc finger 3)
- AKAP12 (A-kinase anchoring protein 12)
- CADM1 (cell adhesion molecule 1)
- ELL2 (elongation factor for RNA polymerase II 2)
- TENT5A (terminal nucleotidyltransferase 5A)
- EGR1 (early growth response 1)
- SFRP1 (secreted frizzled related protein 1)
- EXT1 (exostosin glycosyltransferase 1)
- ITGB1 (integrin subunit beta 1)
- MYH9 (myosin heavy chain 9)
- NAV1 (neuron navigator 1)
- COL1A1 (collagen type I alpha 1 chain)
- COL1A2 (collagen type I alpha 2 chain)
- RTN4 (reticulon 4)
- TANC2 (tetratricopeptide repeat, ankyrin repeat and coiled-coil containing 2)
- DCBLD2 (discoidin, CUB and LCCL domain containing 2)
- PTPN12 (protein tyrosine phosphatase non-receptor type 12)
- ZMYND8 (zinc finger MYND-type containing 8)
- SMAD3 (SMAD family member 3)
- IQGAP1 (IQ motif containing GTPase activating protein 1)
- MSN (moesin)
- LOX (lysyl oxidase)
- ATP13A3 (ATPase 13A3)
- TRIO (trio Rho guanine nucleotide exchange factor)
- MARCKS (myristoylated alanine rich protein kinase C substrate)
- SLC8A1 (solute carrier family 8 member A1)
- SPARC (secreted protein acidic and cysteine rich)
- GRIN2A (glutamate ionotropic receptor NMDA type subunit 2A)
- RRBP1 (ribosome binding protein 1)
- NRN1 (neuritin 1)
- TENM2 (teneurin transmembrane protein 2)
- DLG1 (discs large MAGUK scaffold protein 1)
- TNNC1 (troponin C1, slow skeletal and cardiac type)
- FLNB (filamin B)
- HIF1A (hypoxia inducible factor 1 subunit alpha)
- MAP1B (microtubule associated protein 1B)
- ASPH (aspartate beta-hydroxylase)
- CENPF (centromere protein F)
- MKI67 (marker of proliferation Ki-67)
- P4HA2 (prolyl 4-hydroxylase subunit alpha 2)
- SBF2 (SET binding factor 2)
- TFPI (tissue factor pathway inhibitor)
- CLMP (CXADR like cell adhesion molecule)
- THBS2 (thrombospondin 2)
- MAP4 (microtubule associated protein 4)
- PHF21A (PHD finger protein 21A)
- COL5A1 (collagen type V alpha 1 chain)
- ZFAND3 (zinc finger AN1-type containing 3)
- MICAL2 (microtubule associated monooxygenase, calponin and LIM domain containing 2)
- BRWD3 (bromodomain and WD repeat domain containing 3)
- NUCKS1 (nuclear casein kinase and cyclin dependent kinase substrate 1)
- STAU1 (staufen double-stranded RNA binding protein 1)
- JUN (Jun proto-oncogene, AP-1 transcription factor subunit)
- P4HA1 (prolyl 4-hydroxylase subunit alpha 1)
- EHBP1 (EH domain binding protein 1)
- KDM2A (lysine demethylase 2A)
- PPARD (peroxisome proliferator activated receptor delta)
- CLIC4 (CLIC family member 4)
- COL8A1 (collagen type VIII alpha 1 chain)
- DENND5A (DENN domain containing 5A)
- PSD3 (pleckstrin and Sec7 domain containing 3)
- ICAM1 (intercellular adhesion molecule 1)
- ARPC2 (actin related protein 2/3 complex subunit 2)
- UBE2E2 (ubiquitin conjugating enzyme E2 E2)
- ATP2B4 (ATPase plasma membrane Ca2+ transporting 4)
- STAT3 (signal transducer and activator of transcription 3)
- SAMD3 (sterile alpha motif domain containing 3)
- CREB5 (cAMP responsive element binding protein 5)
- ACTN1 (actinin alpha 1)
- KIRREL3 (kirre like nephrin family adhesion molecule 3)
- PACSIN2 (protein kinase C and casein kinase substrate in neurons 2)
- NPEPPS (aminopeptidase puromycin sensitive)
- PTPN1 (protein tyrosine phosphatase non-receptor type 1)
- TOP2A (DNA topoisomerase II alpha)
- HSP90AB1 (heat shock protein 90 alpha family class B member 1)
- ROBO1 (roundabout guidance receptor 1)
- ABTB3 (ankyrin repeat and BTB domain containing 3)
- TNIP1 (TNFAIP3 interacting protein 1)
- PTMA (prothymosin alpha)
- UBA6 (ubiquitin like modifier activating enzyme 6)
- SLC4A7 (solute carrier family 4 member 7)
- ERRFI1 (ERBB receptor feedback inhibitor 1)
- CHD1 (chromodomain helicase DNA binding protein 1)
- STK17A (serine/threonine kinase 17a)
- PRKN (parkin RBR E3 ubiquitin protein ligase)
- CRY1 (cryptochrome circadian regulator 1)
- THBS1 (thrombospondin 1)
- NF1 (neurofibromin 1)
- YWHAZ (tyrosine 3-monooxygenase/tryptophan 5-monooxygenase activation protein zeta)
- BNC2 (basonuclin zinc finger protein 2)
- KLHL4 (kelch like family member 4)
- SLC22A4 (solute carrier family 22 member 4)
- SPRED2 (sprouty related EVH1 domain containing 2)

Set: XRK3F2_SNU-423
XRK3F2 perturbation in SNU-423 cell line (Tahoe Therapeutics)
